# AZD-7648_A549

Organism: Homo sapiens
Source: Harmonizome dataset Tahoe Therapeutics Tahoe 100M Perturbation Atlas
Set type: drug perturbation
Association: gene-drug perturbation associations by differential expression of gene following drug perturbation
Measurement: gene expression by RNA-seq

AZD-7648 perturbation in A549 cell line (Tahoe Therapeutics)

Increased expression (100):
AKAP12, PDE4D, VIM, FAM107B, RPS6, PITPNC1, UACA, EFNA5, EGFR, ALCAM, RPS3, HSP90AB1, IGFBP3, STC1, SPTBN1, TMSB10, THSD4, TBC1D8, GPRC5A, CRIM1, PPP1R15A, NPM1, LDHA, MT2A, HSP90AA1,
CD55, HNRNPA2B1, ITGA2, NDRG1, DOCK5, SH3KBP1, ASPH, SLC35F3, HIVEP2, LOC102724023, KTN1, PDE10A, MAML3, GOLGB1, PLOD2, RPS19, PTMA, LMO7, AUTS2, RPS12, NFE2L2, BASP1, CCDC88A, RPL26, IMMP2L,
AHNAK, SHB, LIMCH1, DSTN, ZSWIM6, ATP2B1, MCL1, KCNMA1, RPS8, BNIP3L, PDLIM5, CALM1, PRRC2C, CD44, HMGA2, RPS17, FLNB, FMNL2, RPL18, GBE1, RPS2, TIPARP, MYH9, MYO1E, PCBP2,
MYO10, GPATCH2L, HSP90B1, CXCL8, IGFBP1, EIF4G2, GRB10, ACTG1, EIF3A, DCBLD2, EPAS1, LAMC2, EEF1G, RPL19, HDGF, AXL, ATP1B1, TM4SF1, RPL37A, TPM3, NPAS2, POTEF, NRG1, ST6GAL2, GLS2

Decreased expression (100):
- FTL (ferritin light chain)
- SERPINE1 (serpin family E member 1)
- AKR1C2 (aldo-keto reductase family 1 member C2)
- TXNRD1 (thioredoxin reductase 1)
- CYP24A1 (cytochrome P450 family 24 subfamily A member 1)
- OSMR (oncostatin M receptor)
- PHLDB2 (pleckstrin homology like domain family B member 2)
- HIF1A (hypoxia inducible factor 1 subunit alpha)
- FGD6 (FYVE, RhoGEF and PH domain containing 6)
- MDM2 (MDM2 proto-oncogene)
- FTH1 (ferritin heavy chain 1)
- NCOA7 (nuclear receptor coactivator 7)
- MT1X (metallothionein 1X)
- RPLP1 (ribosomal protein lateral stalk subunit P1)
- AGFG1 (ArfGAP with FG repeats 1)
- USP3 (ubiquitin specific peptidase 3)
- KDM3A (lysine demethylase 3A)
- PNPT1 (polyribonucleotide nucleotidyltransferase 1)
- NAMPT (nicotinamide phosphoribosyltransferase)
- SPAG9 (sperm associated antigen 9)
- VEZT (vezatin, adherens junctions transmembrane protein)
- RPS24 (ribosomal protein S24)
- COXFA4L3 (cytochrome c oxidase associated subunit FA4L3)
- PAPPA (pappalysin 1)
- GAPDH (glyceraldehyde-3-phosphate dehydrogenase)
- STRN3 (striatin 3)
- ITGB1 (integrin subunit beta 1)
- RNF213 (ring finger protein 213)
- GPCPD1 (glycerophosphocholine phosphodiesterase 1)
- ADAM9 (ADAM metallopeptidase domain 9)
- TRPM7 (transient receptor potential cation channel subfamily M member 7)
- NRP1 (neuropilin 1)
- KLF7 (KLF transcription factor 7)
- RBPJ (recombination signal binding protein for immunoglobulin kappa J region)
- NPEPPS (aminopeptidase puromycin sensitive)
- PTPN12 (protein tyrosine phosphatase non-receptor type 12)
- PTPRJ (protein tyrosine phosphatase receptor type J)
- PTGR1 (prostaglandin reductase 1)
- STAT1 (signal transducer and activator of transcription 1)
- CEP95 (centrosomal protein 95)
- WSB1 (WD repeat and SOCS box containing 1)
- TRIO (trio Rho guanine nucleotide exchange factor)
- OGA (O-GlcNAcase)
- STAT3 (signal transducer and activator of transcription 3)
- KIFC3 (kinesin family member C3)
- SMURF1 (SMAD specific E3 ubiquitin protein ligase 1)
- DENND4C (DENN domain containing 4C)
- ADAM17 (ADAM metallopeptidase domain 17)
- PARP14 (poly(ADP-ribose) polymerase family member 14)
- USP9X (ubiquitin specific peptidase 9 X-linked)
- NPC1 (NPC intracellular cholesterol transporter 1)
- ABCC2 (ATP binding cassette subfamily C member 2)
- PIK3C2A (phosphatidylinositol-4-phosphate 3-kinase catalytic subunit type 2 alpha)
- POLR2A (RNA polymerase II subunit A)
- MINDY2 (MINDY lysine 48 deubiquitinase 2)
- GLIS3 (GLIS family zinc finger 3)
- ERO1A (endoplasmic reticulum oxidoreductase 1 alpha)
- BMAL2 (basic helix-loop-helix ARNT like 2)
- ITGAV (integrin subunit alpha V)
- RIGI (RNA sensor RIG-I)
- AKR1C3 (aldo-keto reductase family 1 member C3)
- CTNND1 (catenin delta 1)
- ACTN4 (actinin alpha 4)
- HELZ (helicase with zinc finger)
- AOPEP (aminopeptidase O (putative))
- NF1 (neurofibromin 1)
- WDR45B (WD repeat domain 45B)
- PON2 (paraoxonase 2)
- NEMF (nuclear export mediator factor)
- AKAP10 (A-kinase anchoring protein 10)
- GORASP2 (golgi reassembly stacking protein 2)
- VDAC1 (voltage dependent anion channel 1)
- TKT (transketolase)
- FOXK2 (forkhead box K2)
- NT5C2 (5'-nucleotidase, cytosolic II)
- MIS18BP1 (MIS18 binding protein 1)
- BMERB1 (bMERB domain containing 1)
- ACSL3 (acyl-CoA synthetase long chain family member 3)
- CDK17 (cyclin dependent kinase 17)
- CP (ceruloplasmin)
- ID1 (inhibitor of DNA binding 1)
- ARID2 (AT-rich interaction domain 2)
- KHDRBS1 (KH RNA binding domain containing, signal transduction associated 1)
- GOSR1 (golgi SNAP receptor complex member 1)
- TSC22D2 (TSC22 domain family member 2)
- OLA1 (Obg like ATPase 1)
- ITFG1 (integrin alpha FG-GAP repeat containing 1)
- UGDH (UDP-glucose 6-dehydrogenase)
- EVA1C (eva-1 homolog C)
- TNS3 (tensin 3)
- CCL5 (C-C motif chemokine ligand 5)
- FAR1 (fatty acyl-CoA reductase 1)
- PJA2 (praja ring finger ubiquitin ligase 2)
- KIAA1217 (KIAA1217)
- GPRIN3 (GPRIN family member 3)
- PCNX1 (pecanex 1)
- AKR1C1 (aldo-keto reductase family 1 member C1)
- SLC38A1 (solute carrier family 38 member 1)
- NUP214 (nucleoporin 214)
- B4GALT5 (beta-1,4-galactosyltransferase 5)
